# Amflutizole

Organism: Homo sapiens
Source: Enrichr library LINCS L1000 Chem Pert Consensus Sigs
Set type: genes differentially expressed after treatment with a drug or compound
Resource: https://maayanlab.cloud/sigcom-lincs/#/Download

Up-regulated or higher (245):
ABCG1, ACAT2, ACBD3, ADAT1, AHNAK2, ALOX5AP, AMACR, AMIGO2, AMPH, ANK3, ANO1, ANXA9, ARHGDIB, ARPC1A, ATG3, ATP5ME, ATP5MF, AURKB, AZU1, BEX3, BMP2, BTG1, CALML3, CCL13, CCL2,
CCR2, CD14, CD163, CD200, CD37, CD40, CEMIP2, CGA, CNOT4, CNPY2, COX17, COXFA4L2, CRABP2, CREM, CSNK1A1, CTPS2, CTSA, CTSG, CTSS, CUX1, CXCL2, CXCL3, CXCL8, CXCR4, CYB5R2,
CYCS, CYFIP2, CYP4B1, CYTIP, DAAM1, DCLK1, DDX46, DSG1, DUSP11, DUSP22, DUSP3, DYNLT1, EEF1A2, EFNA5, ELANE, ENAH, EPB41L3, EPHB3, EPHX3, ESM1, ESR1, ETS1, F13A1, FABP5, FAM114A1,
FOXD1, FZD10, FZD2, GALNT12, GCH1, GGCT, GPATCH8, GPER1, GPI, GSTA4, HAL, HAUS3, HBEGF, HECA, HMGA2, HOMER2, HOXA11, HSPB8, ICAM2, IFI16, IFI44L, IGFBP2, IKBKE, IL10RA, IL13RA1,
INHBA, ITGA4, ITGAM, ITK, ITPKB, KCNN2, KRT1, KRT10, KRT15, LCP1, LDOC1, LPCAT1, LRP8, LSP1, LTBP1, LY6D, LYZ, MAGEA1, MAP4K4, MAPK10, MAPKAPK2, MAST4, MATN2, MCTS1, MFAP3L,
MGLL, MGP, MIA, MMP10, MNAT1, MOXD1, MPO, MTMR11, MX1, MYD88, NDN, NDUFA3, NDUFAF3, NDUFB2, NDUFB4, NDUFS6, NELL2, NES, NFE2L3, NR4A2, NTRK2, NUDT9, OAS1, OPHN1, ORC1,
PAPSS2, PCCB, PCNA, PCOLCE2, PCSK1, PDZK1, PECR, PELI1, PFDN6, PFKL, PIR, PLAG1, PLAGL1, PLEKHA1, PMP22, POLR2I, PPARG, PPP1R16B, PRAME, PRDX2, PRDX6, PRKAR2B, PRKCA, PRPF3, PRTN3,
PSMC5, PTEN, PTGES, PTPRC, PTPRE, PYCARD, RAB25, RAB29, RALA, RBMS1, REL, RELB, RFTN1, RGS13, RNASE2, RPA3, RPS26, S100A2, SAP30, SCD5, SCRG1, SERF2, SERPINA1, SERPINB3, SERPINB4,
SERPINB5, SERPINB9, SESN1, SFN, SFRP1, SLC12A7, SLC2A1, SLC5A6, SLC75A1, SLURP1, SMC1A, SOBP, SPC25, SPINK1, SPINK5, SPRR3, SRD5A1, SRGN, SSR4, STC1, STIMATE, STK10, STXBP2, SUSD4, SYNM,
TBL1X, TCN1, TENT4A, TFF1, TFF3, TGFBI, TGFBR3, THBS1, TMEM176A, TMEM176B, TMEM45A, TPRKB, TSPAN1, U2AF1, UTP14A, VAPB, WASHC5, ZEB2, ZNF331, ZNF586

Down-regulated or lower (246):
ABCC3, ABL1, ACAA2, ACKR1, ADGRA3, AGPAT5, AKR1B1, AKR1C1, AKR1C2, AKR1C3, ALCAM, ALDH1A1, ALDH4A1, ANGPT1, ANOS1, ANPEP, ANXA1, AOPEP, APOC1, APOC2, AQP1, AQP3, ARL4A, ASNS, ASPN,
ASRGL1, ATP13A3, ATP1A1, ATP6V1D, BBOF1, BID, BTBD3, C3, CA2, CADM1, CAP2, CAPG, CAVIN1, CCDC92, CCK, CCNB1, CCND2, CD177, CD300A, CD58, CD9, CDH1, CDH6, CDKN2A, CEP70,
CES2, CETN2, CFLAR, CHAC1, CHPT1, CKB, CNN1, CNTNAP2, COL1A2, COL8A1, CP, CPVL, CRAT, CSGALNACT1, CTNND1, CXCL12, CXCL14, CYBRD1, CYP2E1, DENND5A, DEPTOR, DIO2, DIPK1A, DIXDC1, DLX2,
DNAJA3, EFHD1, EGR1, EHF, EIF1AY, EIF5A, EMP3, EPCAM, EPHA2, ETFA, ETV5, EXPH5, FABP7, FAIM, FBLN1, FBXO21, FBXW2, FGF9, FGFR3, FHL1, FKBP1B, FOSB, FZD6, GADD45A, GALNT6,
GAS1, GATA2, GCLC, GFAP, GPD1L, GPM6A, GRWD1, GSDMB, GSDME, GSTP1, GUCY1A1, HACD1, HAT1, HLA-DRA, HSD17B11, HSPG2, HYOU1, IDO1, IGF1, IL18, IL1B, IL27RA, JPT2, KAZN, KCNJ16,
KDM1A, KDM5A, KDM5D, KLHL9, KRAS, KRT18, KRT7, KRT8, LCN2, LEPROT, LGALS3, LIMK2, LMO3, LRRC15, LSG1, LST1, LYPLA1, LZTFL1, MARCKS, MARCKSL1, MCCC2, MEIS1, MFAP5, MLEC, MLF1,
MT1E, MT1F, MT1G, MT1H, MT1HL1, MT1M, MT1X, MT2A, MXRA7, NCOA4, NFIB, NFIL3, NINJ2, NNMT, NPY, NQO1, NR2F1, NRN1, OLFML2A, PADI2, PAK4, PALLD, PBX1, PCK2, PGAP3,
PIEZO1, PIH1D1, PIP, PLA2G2A, PLA2G4A, PLAAT4, PLBD1, PLK2, PLLP, PNMT, PON2, PPIB, PPL, PRKCZ, PRR5, PTP4A1, RAB14, RAB3B, RAP2A, REG1A, RERE, RPIA, RTN3, RXYLT1, SAC3D1,
SAT1, SEC14L2, SEL1L, SEMA3C, SERHL2, SERPINI1, SH3BP4, SIRT3, SLAMF7, SLC1A1, SLC1A3, SLC3A2, SLC7A5, SOX11, SOX9, SPAG7, SPEN, SPIN1, SPINK2, ST6GALNAC2, SUPV3L1, SUV39H1, SYBU, TARBP1, TARDBP,
TBC1D31, TBL1XR1, TCFL5, TES, TGFBR2, TMC5, TMEM268, TOMM20, TOR1A, TUBB6, TXNIP, UGDH, UGT2B28, USP48, VAT1, WEE1, XK, ZBTB16, ZEB1, ZMYM2, ZNF91
